Set: MGS1422 Murine myoblast PGC1a overexpression v control GSE42473
Species: Mus musculus
Database: Enrichr library SysMyo Muscle Gene Sets
Study: GSE42473
Set type: genes differentially expressed in disease samples or models against controls
Resource: http://sys-myo.rhcloud.com/

Down-regulated or lower (103):
- 1110002E22Rik (RIKEN cDNA 1110002E22 gene)
- Ablim3 (actin binding LIM protein family, member 3)
- Acta2 (actin alpha 2, smooth muscle, aorta)
- Actc1 (actin, alpha, cardiac muscle 1)
- Actn3 (actinin alpha 3)
- Afap1l1 (actin filament associated protein 1-like 1)
- AI464131
- Ampd3 (adenosine monophosphate deaminase 3)
- Ankrd1 (ankyrin repeat domain 1)
- Ankrd50 (ankyrin repeat domain 50)
- Arl6ip5 (ADP-ribosylation factor-like 6 interacting protein 5)
- Asb2 (ankyrin repeat and SOCS box-containing 2)
- Atp2a1 (ATPase, Ca++ transporting, cardiac muscle, fast twitch 1)
- Bin1 (bridging integrator 1)
- Cacng1 (calcium channel, voltage-dependent, gamma subunit 1)
- Cacng6 (calcium channel, voltage-dependent, gamma subunit 6)
- Capn3 (calpain 3)
- Cavin4 (caveolae associated 4)
- Ccdc141 (coiled-coil domain containing 141)
- Ccn1 (cellular communication network factor 1)
- Ccn2 (cellular communication network factor 2)
- Cd44 (CD44 antigen)
- Cks1b (CDC28 protein kinase 1b)
- Cmya5 (cardiomyopathy associated 5)
- Cnn3 (calponin 3, acidic)
- Csrp3 (cysteine and glycine-rich protein 3)
- Dio2 (deiodinase, iodothyronine, type II)
- Dlgap4 (DLG associated protein 4)
- Dnaja1 (DnaJ heat shock protein family (Hsp40) member A1)
- Dnajb1 (DnaJ heat shock protein family (Hsp40) member B1)
- DUSP13
- Eda2r (ectodysplasin A2 receptor)
- Egln3 (egl-9 family hypoxia-inducible factor 3)
- Erbb3 (erb-b2 receptor tyrosine kinase 3)
- Fam8a1 (family with sequence similarity 8, member A1)
- Fgfrl1 (fibroblast growth factor receptor-like 1)
- Fst (follistatin)
- Fyn (Fyn proto-oncogene, Src family tyrosine kinase)
- Fzd2 (frizzled class receptor 2)
- Gga2 (golgi associated, gamma adaptin ear containing, ARF binding protein 2)
- Hsp25-ps1 (heat shock protein 25, pseudogene 1)
- Hspa1b (heat shock protein family A (Hsp70) member 1B)
- Hspb6 (heat shock protein family B (small) member 6)
- Iffo1 (intermediate filament family orphan 1)
- Igfbp3 (insulin-like growth factor binding protein 3)
- Igfbp5 (insulin-like growth factor binding protein 5)
- Itga7 (integrin alpha 7)
- Itgb1bp2 (integrin beta 1 binding protein 2)
- Jph2 (junctophilin 2)
- Klhl40 (kelch-like 40)
- Klhl41 (kelch-like 41)
- Ldb3 (LIM domain binding 3)
- Lincmd1 (long intergenic non-protein coding RNA of muscle differentiation 1)
- Lmo7 (LIM domain only 7)
- Lmod2 (leiomodin 2 (cardiac))
- Lmod3 (leiomodin 3 (fetal))
- Mef2c (myocyte enhancer factor 2C)
- Pfn2 (profilin 2)
- Mss51 (MSS51 mitochondrial translational activator)
- Musk (muscle, skeletal, receptor tyrosine kinase)
- Mybpc2 (myosin binding protein C, fast-type)
- Mybph (myosin binding protein H)
- Mylk4 (myosin light chain kinase family, member 4)
- Myod1 (myogenic differentiation 1)
- Myog (myogenin)
- Myom3 (myomesin family, member 3)
- Mypn (myopalladin)
- Nap1l1 (nucleosome assembly protein 1-like 1)
- Pdcd4 (programmed cell death 4)
- Pdlim3 (PDZ and LIM domain 3)
- Plod2 (procollagen lysine, 2-oxoglutarate 5-dioxygenase 2)
- Pmepa1 (prostate transmembrane protein, androgen induced 1)
- Pnma8b (PNMA family member 8B)
- Ptgs2 (prostaglandin-endoperoxide synthase 2)
- Rab40b (Rab40B, member RAS oncogene family)
- Rdh5 (retinol dehydrogenase 5)
- Reep1 (receptor accessory protein 1)
- Rell1 (RELT-like 1)
- Rhob (ras homolog family member B)
- Rras (RAS oncogene related)
- Rtn2 (reticulon 2 (Z-band associated protein))
- Samd4 (sterile alpha motif domain containing 4)
- Sec24d (SEC24 homolog D, COPII coat complex component)
- Sgca (sarcoglycan, alpha (dystrophin-associated glycoprotein))
- Slc44a2 (solute carrier family 44, member 2)
- Smtn (smoothelin)
- St8sia2 (ST8 alpha-N-acetyl-neuraminide alpha-2,8-sialyltransferase 2)
- Stac3 (SH3 and cysteine rich domain 3)
- Synpo2l (synaptopodin 2-like)
- Sytl2 (synaptotagmin-like 2)
- Tcap (titin-cap)
- Tceal7 (transcription elongation factor A (SII)-like 7)
- Tead2 (TEA domain family member 2)
- Tgfb3 (transforming growth factor, beta 3)
- Tmbim1 (transmembrane BAX inhibitor motif containing 1)
- Tmem182 (transmembrane protein 182)
- Tmsb4x (thymosin, beta 4, X chromosome)
- Tpm2 (tropomyosin 2, beta)
- Trim63 (tripartite motif-containing 63)
- Tspan13 (tetraspanin 13)
- Tubb2a (tubulin, beta 2A class IIA)
- Tubb6 (tubulin, beta 6 class V)
- Unc45b (unc-45 myosin chaperone B)
